Organism: Homo sapiens
Source: Enrichr library Gene Perturbations from GEO
Set type: genes differentially expressed after knockdown, knockout, mutation or overexpression of the named gene
Resource: http://www.ncbi.nlm.nih.gov/geo/

Up-regulated or higher (116):
- CGB8 (chorionic gonadotropin subunit beta 8)
- LOC613266 (uncharacterized LOC613266)
- E2F5 (E2F transcription factor 5)
- BATF2 (basic leucine zipper ATF-like transcription factor 2)
- SLC2A14 (solute carrier family 2 member 14)
- STX12 (syntaxin 12)
- RNU5A-1 (RNA, U5A small nuclear 1)
- SNORD74 (small nucleolar RNA, C/D box 74)
- PLA2G15 (phospholipase A2 group XV)
- SNORA20 (small nucleolar RNA, H/ACA box 20)
- SNORD42B (small nucleolar RNA, C/D box 42B)
- RIMKLB (ribosomal modification protein rimK like family member B)
- LOC728323
- HBEGF (heparin binding EGF like growth factor)
- MIR31HG (MIR31 host gene)
- CCND3 (cyclin D3)
- SNORA3A (small nucleolar RNA, H/ACA box 3A)
- KRTAP10-1 (keratin associated protein 10-1)
- SPINK1 (serine peptidase inhibitor Kazal type 1)
- LOC100130713
- MIR21 (microRNA 21)
- SELPLG (selectin P ligand)
- TAPT1 (transmembrane anterior posterior transformation 1)
- ZNF281 (zinc finger protein 281)
- MALAT1 (metastasis associated lung adenocarcinoma transcript 1)
- GAGE1 (G antigen 1)
- SLC38A4 (solute carrier family 38 member 4)
- DOCK10 (dedicator of cytokinesis 10)
- PUS3 (pseudouridine synthase 3)
- ZNHIT6 (zinc finger HIT-type containing 6)
- RNU1-3 (RNA, U1 small nuclear 3)
- FLJ44896
- RNU5E-1 (RNA, U5E small nuclear 1)
- SNORA14A (small nucleolar RNA, H/ACA box 14A)
- CPEB2 (cytoplasmic polyadenylation element binding protein 2)
- TBC1D7 (TBC1 domain family member 7)
- CALB1 (calbindin 1)
- CXorf38 (chromosome X open reading frame 38)
- H4C8 (H4 clustered histone 8)
- SNORA23 (small nucleolar RNA, H/ACA box 23)
- RCHY1 (ring finger and CHY zinc finger domain containing 1)
- FAM230B (family with sequence similarity 230 member B)
- NUDT13 (nudix hydrolase 13)
- SNCA (synuclein alpha)
- FLRT3 (fibronectin leucine rich transmembrane protein 3)
- ATG4A (autophagy related 4A cysteine peptidase)
- CGB1 (chorionic gonadotropin subunit beta 1)
- MIR155HG (MIR155 host gene)
- GATC (glutamyl-tRNA amidotransferase subunit C)
- FBXL2 (F-box and leucine rich repeat protein 2)
- SNORD15A (small nucleolar RNA, C/D box 15A)
- CGB3 (chorionic gonadotropin subunit beta 3)
- GDF15 (growth differentiation factor 15)
- IFI44L (interferon induced protein 44 like)
- TRIML2 (tripartite motif family like 2)
- GPCPD1 (glycerophosphocholine phosphodiesterase 1)
- PSG2 (pregnancy specific beta-1-glycoprotein 2)
- TOMM20 (translocase of outer mitochondrial membrane 20)
- SNORA52 (small nucleolar RNA, H/ACA box 52)
- SLC16A6 (solute carrier family 16 member 6)
- MET (MET proto-oncogene, receptor tyrosine kinase)
- PLPP3 (phospholipid phosphatase 3)
- PPP2R1B (protein phosphatase 2 scaffold subunit Abeta)
- LIMA1 (LIM domain and actin binding 1)
- IL13RA2 (interleukin 13 receptor subunit alpha 2)
- TM4SF19 (transmembrane 4 L six family member 19)
- LOC389765
- ARRDC3 (arrestin domain containing 3)
- MIR222 (microRNA 222)
- C6orf120 (chromosome 6 open reading frame 120)
- LZTFL1 (leucine zipper transcription factor like 1)
- MIR134 (microRNA 134)
- TATDN1 (TatD DNase domain containing 1)
- VTRNA1-2 (vault RNA 1-2)
- CGB7 (chorionic gonadotropin subunit beta 7)
- BDNF (brain derived neurotrophic factor)
- SNORA38B (small nucleolar RNA, H/ACA box 38B)
- HTATIP2 (HIV-1 Tat interactive protein 2)
- SNORA3B (small nucleolar RNA, H/ACA box 3B)
- SNORA64 (small nucleolar RNA, H/ACA box 64)
- MEG3 (maternally expressed 3)
- MIRLET7A2 (microRNA let-7a-2)
- KRTAP2-3 (keratin associated protein 2-3)
- HMGA2 (high mobility group AT-hook 2)
- MIR31 (microRNA 31)
- DCBLD1 (discoidin, CUB and LCCL domain containing 1)
- ABI3BP (ABI family member 3 binding protein)
- SLC35D4 (solute carrier family 35 member D4)
- WSB1 (WD repeat and SOCS box containing 1)
- TMEM106A (transmembrane protein 106A)
- ALG5 (ALG5 dolichyl-phosphate beta-glucosyltransferase)
- PTPMT1 (protein tyrosine phosphatase mitochondrial 1)
- CLDN1 (claudin 1)
- DDX3Y (DEAD-box helicase 3 Y-linked)
- RNPC3 (RNA binding region (RNP1, RRM) containing 3)
- SNORD25 (small nucleolar RNA, C/D box 25)
- SNORD114-3 (small nucleolar RNA, C/D box 114-3)
- SLC2A3 (solute carrier family 2 member 3)
- MCFD2 (multiple coagulation factor deficiency 2, ER cargo receptor complex subunit)
- SNORA37 (small nucleolar RNA, H/ACA box 37)
- MIR22 (microRNA 22)
- KLHL9 (kelch like family member 9)
- ULBP2 (UL16 binding protein 2)
- CGB5 (chorionic gonadotropin subunit beta 5)
- IGSF9B (immunoglobulin superfamily member 9B)
- SNORA38 (small nucleolar RNA, H/ACA box 38)
- MIR221 (microRNA 221)
- PTPN1 (protein tyrosine phosphatase non-receptor type 1)
- RNU1-28P (RNA, U1 small nuclear 28, pseudogene)
- SLC36A1 (solute carrier family 36 member 1)
- SNORA1 (small nucleolar RNA, H/ACA box 1)
- METTL15 (methyltransferase 15, mitochondrial 12S rRNA N4-cytidine)
- CFAP144P1 (CFAP144 pseudogene 1)
- ADH5 (alcohol dehydrogenase 5 (class III), chi polypeptide)
- ERCC5 (ERCC excision repair 5, endonuclease)
- DYNLT3 (dynein light chain Tctex-type 3)

Down-regulated or lower (484):
CENPK, NUSAP1, CCNB2, H4C1, LIN9, KIF22, PCMTD1, EXO1, BARD1, AURKB, ASF1B, DONSON, PTTG1, H2BC17, CHRNA5, TNIK, SLC41A1, SGO2, PEG10, RACGAP1P1, MMP1, CHST3, KNTC1, FIRRM, FHL2,
FAM20C, SCML2, MYBL2, LRIG1, NDC80, SMC2, LOC81691, MCM6, GPR37, SPC24, SLC27A2, RTTN, CENPE, CDC25B, UNG, ABCC1, ETS2, AUNIP, BRIP1, H4C2, BIRC5, CDC25C, CXCL10, KIF24, LOC1720,
CKAP2L, TMTC2, CKAP2, DNPEP, MTFR2, H4C13, ORC6, H4C15, H3C3, MFSD6, GUCY1B1, GPAT3, LRCH2, CST1, SASS6, WDHD1, RAB15, EME1, REEP4, DCK, NEMP1, SKA1, CPS1, H2BC20P, MCM2,
NID1, ERCC6L, LRRCC1, CEP152, PAPPA-AS1, AGPAT3, CHAF1B, SKP2, UBQLN4, RGS2, DPP4, CEP295, RRM2, CDK6, GAS2L3, RUMY1, SERPINA6, TYRO3, H2BC6, UBE2T, TOR3A, H2AC12, XRCC2, ERMP1, H2AC4,
NUP107, NDC1, NUF2, ZWINT, RFXANK, LHFPL6, NCAPD3, RFC4, NHSL1, NEIL3, DLEU2, SGO1, MAD2L1, RAD51AP1, ERGIC2, PHGDH, CTDSPL2, TMEM106C, H2BC7, PSIP1, CENPI, H2AC6, NCAPH, CRKL, CENPF,
CDCA7, LRP12, SPDL1, ATAD5, GEN1, RECK, IGF2BP2, MFHAS1, TICRR, DTYMK, RBBP8, POLD3, SNTB1, ANLN, BRCA2, H1-2, CCNE2, STMN1, LMNB2, LXN, GINS2, NCAPG2, HECTD2, H3C10, TMEM97,
CENPQ, MCM8, BUB1, ZNRF3, C5orf34, H2AX, TEK, KIF15, GTSE1, DTL, FEN1, MND1, RNF26, H3C2, PRDM1, TRIP13, H2AC8, RFC2, MELK, H4C3, CDCA3, H2BC13, HJURP, H2AC7, AKR1B10,
EZH2, ITGA6, DEPDC1B, H2BC14, PLAU, CDK1, MNS1, FN3KRP, MCM7, TFAP2C, KIF23, PRC1, SHCBP1, USP37, SEMA3D, MIS18BP1, CDKN3, OIP5, PCLAF, CCDC18, MKI67, H2AC11, FANCB, CNKSR3, CNNM1,
DLGAP5, CPAP, CENPH, CENPM, MYBL1, CKS1B, CDC25A, RFC5, CKS2, C19orf48P, CDCA2, GPSM2, DNA2, ORC1, ZNF93, FBXO5, CDC23, MMS22L, CHAF1A, FAM111A, H2BC12L, AURKA, POLA2, RRM1, CCNB1,
TOPBP1, USP1, PAK6, KIF14, H2AC21, SERPINE1, CDCA4, SLC25A10, KIF20B, PDGFRA, KIF4B, FANCI, NCAPG, ZNF431, PARPBP, GGH, KIF18B, RUMY4, RFWD3, FIGNL1, SHMT1, HELLS, OTULINL, MCM10, ARHGAP19,
KPNB1, MCM4, POLA1, NDE1, TK1, TTK, FMO3, IQGAP3, POLE2, CDCA8, MASTL, KIF11, TOP2A, HASPIN, H4C14, C4orf46, ASAP2, CENPO, H3C1, CDK2, CEP55, RBM47, PGD, AGPAT5, MYH10,
GPRC5B, SNORD38B, H2AC20, KCNJ2, CLSPN, SHC4, LIAT1, MTBP, PRIM1, LEF1, EEIG2, HAUS6, SPAG5, FANCA, CDC20, SLC1A4, CENPA, RNASEH2A, TCTN2, SLC26A2, SELENOP, SLCO3A1, ASPM, CCNF, GRAMD1A,
TMPO, H2AC13, CMTM6, GINS3, GLT8D2, DHFR, CDC6, GLDN, POLE, PDIK1L, H1-1, FOXM1, FANCD2, MPPE1, CYBRD1, SKA3, CCDC15, CEP128, H2AC17, H4C4, CENPU, GINS1, KIF18A, KNL1, ZWILCH,
H3C12, GINS4, SMOC1, FIBIN, NPAT, ABTB3, HMGN2, H1-5, GPD2, ESPL1, FAM111B, MCM5, HOMER1, ACBD5, CDC45, NCAPD2, TRPC3, F2RL1, FZD4, SUV39H1, CHML, MMD, PCDH18, C2CD2, RTKN2,
MAPK10, BCOR, MFSD2A, KIFC1, H3C11, ATMIN, YAF2, CDT1, IL1RAP, STIL, H4C16, H2AC15, UBR7, EVI2B, CRISPLD2, KIF2C, INCENP, SEC16A, RNF138, GPR39, H4C12, IFT80, LITAF, PBK, ZGRF1,
SPC25, TEX30, HROB, PRR11, NCK2, PIMREG, POC1A, ZNF100, BICC1, CEP135, H3C8, TPX2, H2BC8, DCLRE1B, ATAD2, H3C13, DBF4B, CABLES2, CDCA5, UBE2C, CEP78, H2BC3, FANCC, TIMP3, ECT2,
H3C7, STRADB, TROAP, TACC3, NEK2, H2BC9, CCP110, H4C5, VRK1, CIT, RFC3, TMEM201, DENND5B, CIP2A, RDH10, OTUD1, SNX12, PLK1, FANCG, RACGAP1, PLK4, RAD18, UBE2S, LMNB1, H2BC4,
PHF19, DGKE, DEPDC1, CCNA2, H2BC10, TNFSF4, ZNF738, PKMYT1, HMMR, TIMELESS, CRTAP, TGFB1I1, POLQ, CLGN, COBLL1, ALAD, HSF1, EML1, PSMC3IP, ESCO2, H2AC18, DSCC1, HMGB2, CENPN, SLC2A12,
CENPW, BRCA1, EPB41L2, BLM, IVNS1ABP, SMC4, MBOAT1, TBC1D8, RMI1, CERCAM, TCF19, LOC100129395, RAD54L, RAD51, RAD54B, VWA5A, TLE3, CRYAB, SACK1D, APOBEC3B, SCARA3, KIF4A, WEE1, H2AC16, H1-3,
PCNA, KPNA2, APAF1, PIEZO2, ARHGAP11A, TFDP1, DIAPH3, EMP2, DDIAS

Gene list: TGFB1I1 KD human GSE47203 sample 1825
Study: GSE47203
